Organism: Homo sapiens
Source: Harmonizome dataset LINCS L1000 CMAP Signatures of Differentially Expressed Genes for Small Molecules
Set type: small molecule perturbation
Association: gene-small molecule associations by differential expression of gene following small molecule perturbation
Measurement: gene expression by L1000 assay

Increased expression (33):
- ATF3 (activating transcription factor 3)
- CDKN1A (cyclin dependent kinase inhibitor 1A)
- CHIC2 (cysteine rich hydrophobic domain 2)
- DIPK1A (divergent protein kinase domain 1A)
- DYRK3 (dual specificity tyrosine phosphorylation regulated kinase 3)
- EFNA1 (ephrin A1)
- EGR1 (early growth response 1)
- FAS (Fas cell surface death receptor)
- FOSB (FosB proto-oncogene, AP-1 transcription factor subunit)
- FXYD6 (FXYD domain containing ion transport regulator 6)
- H2AC6 (H2A clustered histone 6)
- H2BC5 (H2B clustered histone 5)
- HSPA6 (heat shock protein family A (Hsp70) member 6)
- ICAM1 (intercellular adhesion molecule 1)
- ISG20 (interferon stimulated exonuclease gene 20)
- JUN (Jun proto-oncogene, AP-1 transcription factor subunit)
- JUNB (JunB proto-oncogene, AP-1 transcription factor subunit)
- KLF4 (KLF transcription factor 4)
- KRT23 (keratin 23)
- LIF (LIF interleukin 6 family cytokine)
- NFKBIA (NFKB inhibitor alpha)
- NUPR1 (nuclear protein 1, transcriptional regulator)
- PELI1 (pellino E3 ubiquitin protein ligase 1)
- PON3 (paraoxonase 3)
- PTN (pleiotrophin)
- RELB (RELB proto-oncogene, NF-kB subunit)
- RFTN1 (raftlin, lipid raft linker 1)
- SDC4 (syndecan 4)
- SFRP4 (secreted frizzled related protein 4)
- SNAI2 (snail family transcriptional repressor 2)
- SPRED2 (sprouty related EVH1 domain containing 2)
- TNFAIP3 (TNF alpha induced protein 3)
- TXNL4B (thioredoxin like 4B)

Decreased expression (18):
- CCND1 (cyclin D1)
- CDK1 (cyclin dependent kinase 1)
- CPVL (carboxypeptidase vitellogenic like)
- DKK1 (dickkopf Wnt signaling pathway inhibitor 1)
- GAS2L1 (growth arrest specific 2 like 1)
- HACD2 (3-hydroxyacyl-CoA dehydratase 2)
- HMGN3 (high mobility group nucleosomal binding domain 3)
- HOXC6 (homeobox C6)
- IQGAP2 (IQ motif containing GTPase activating protein 2)
- KANK2 (KN motif and ankyrin repeat domains 2)
- LMNB1 (lamin B1)
- PRDX2 (peroxiredoxin 2)
- PXMP2 (peroxisomal membrane protein 2)
- SORD (sorbitol dehydrogenase)
- SPOCK1 (SPARC (osteonectin), cwcv and kazal like domains proteoglycan 1)
- TCN1 (transcobalamin 1)
- TGFBR2 (transforming growth factor beta receptor 2)
- TMSB15A (thymosin beta 15A)

Gene list: BRD-A12230535_Nutlin-3_A375_6.0_h_44.4_um
